Benproperine (phosphate)_Hs 766T
Homo sapiens, Harmonizome dataset Tahoe Therapeutics Tahoe 100M Perturbation Atlas

Benproperine (phosphate) perturbation in Hs 766T cell line (Tahoe Therapeutics)

Set type: drug perturbation
Association: gene-drug perturbation associations by differential expression of gene following drug perturbation
Measurement: gene expression by RNA-seq

Increased expression (100):
TIMP3, IL1RAPL1, PALM2AKAP2, SLC35F3, CD55, RASAL2, KCNMA1, PDLIM5, DPYD, LMO7, PDE4D, BCAR3, ANO1, PODXL, GRB10, GBE1, INTS6, ALCAM, HDAC9, HIVEP3, PLS3, PICALM, CDH11, HERC4, MAP4K4,
PSD3, VCL, EXT1, RCOR1, HMGA2, RABGAP1L, ADAMTS6, JMJD1C, FUT8, LAMC2, MYO10, ZSWIM6, CDK6, MACF1, AKAP13, NFAT5, PTK2, DDAH1, NEK7, ANKRD11, SAMD9, UTRN, NAV2, ST3GAL6, BRIP1,
CALB1, SULF2, TBC1D8, SOX5, HIVEP1, LRP1B, ABI3BP, KDM4C, DGKH, MSN, CSMD2, LUZP1, SMYD3, TSC22D1, SLK, MTSS1, HIVEP2, RAD51B, RAB7A, RAI14, CLIC4, INPP4B, MTAP, HSPH1, ABTB2,
MBOAT2, THSD4, RALY, PALLD, NRIP1, MICAL2, TTC28, SIK3, EIF4G3, PRSS23, SEPTIN9, FRMD5, SETX, MECOM, CDC42BPA, WARS1, EGFR, RNF217, TBC1D5, NEDD4L, DDX60L, APBB2, EXOC4, FRMD4B, SVIL

Decreased expression (100):
- NDRG1 (N-myc downstream regulated 1)
- GAPDH (glyceraldehyde-3-phosphate dehydrogenase)
- TMSB10 (thymosin beta 10)
- HSP90B1 (heat shock protein 90 beta family member 1)
- STC1 (stanniocalcin 1)
- ENO1 (enolase 1)
- CLU (clusterin)
- FLNB (filamin B)
- GPRC5A (G protein-coupled receptor class C group 5 member A)
- LMNA (lamin A/C)
- GNAS (GNAS complex locus)
- LOC112694756 (uncharaterized LOC112694756)
- ANXA1 (annexin A1)
- HSPA5 (heat shock protein family A (Hsp70) member 5)
- PGK1 (phosphoglycerate kinase 1)
- PTMA (prothymosin alpha)
- CEMIP (cell migration inducing hyaluronidase 1)
- EMP1 (epithelial membrane protein 1)
- ANXA2 (annexin A2)
- SCD (stearoyl-CoA desaturase)
- EIF1 (eukaryotic translation initiation factor 1)
- NAMPT (nicotinamide phosphoribosyltransferase)
- TRIO (trio Rho guanine nucleotide exchange factor)
- B2M (beta-2-microglobulin)
- CANX (calnexin)
- MT2A (metallothionein 2A)
- IFITM3 (interferon induced transmembrane protein 3)
- S100A6 (S100 calcium binding protein A6)
- S100A10 (S100 calcium binding protein A10)
- RPLP1 (ribosomal protein lateral stalk subunit P1)
- LDHA (lactate dehydrogenase A)
- TPT1 (tumor protein, translationally-controlled 1)
- CALU (calumenin)
- SULF1 (sulfatase 1)
- S100A2 (S100 calcium binding protein A2)
- TMSB4X (thymosin beta 4 X-linked)
- KRT17 (keratin 17)
- ARL6IP1 (ARL6 interacting reticulophagy regulator 1)
- RPLP2 (ribosomal protein lateral stalk subunit P2)
- EZR (ezrin)
- RBM39 (RNA binding motif protein 39)
- GOLGA4 (golgin A4)
- FSCN1 (fascin actin-bundling protein 1)
- RPS6 (ribosomal protein S6)
- IFITM1 (interferon induced transmembrane protein 1)
- ALDH3A1 (aldehyde dehydrogenase 3 family member A1)
- LMAN1 (lectin, mannose binding 1)
- MORF4L2 (mortality factor 4 like 2)
- PKM (pyruvate kinase M1/2)
- MARCKS (myristoylated alanine rich protein kinase C substrate)
- KDM3A (lysine demethylase 3A)
- OGA (O-GlcNAcase)
- ITCH (itchy E3 ubiquitin protein ligase)
- TAF1D (TATA-box binding protein associated factor, RNA polymerase I subunit D)
- RPS19 (ribosomal protein S19)
- SQLE (squalene epoxidase)
- RPL11 (ribosomal protein L11)
- IRF2BP2 (interferon regulatory factor 2 binding protein 2)
- RPL12 (ribosomal protein L12)
- BHLHE40 (basic helix-loop-helix family member e40)
- SEC31A (SEC31 homolog A, COPII component)
- MEF2A (myocyte enhancer factor 2A)
- MYOF (myoferlin)
- RPL27A (ribosomal protein L27a)
- CALR (calreticulin)
- EIF2S2 (eukaryotic translation initiation factor 2 subunit beta)
- MINDY2 (MINDY lysine 48 deubiquitinase 2)
- POLR2A (RNA polymerase II subunit A)
- YBX3 (Y-box binding protein 3)
- RPL7A (ribosomal protein L7a)
- ARRDC3 (arrestin domain containing 3)
- RPS21 (ribosomal protein S21)
- WASF2 (WASP family member 2)
- APLP2 (amyloid beta precursor like protein 2)
- YBX1 (Y-box binding protein 1)
- RPL37A (ribosomal protein L37a)
- NAP1L1 (nucleosome assembly protein 1 like 1)
- ANGPTL4 (angiopoietin like 4)
- RPS13 (ribosomal protein S13)
- HDLBP (high density lipoprotein binding protein)
- KIAA1217 (KIAA1217)
- AKAP9 (A-kinase anchoring protein 9)
- RPS12 (ribosomal protein S12)
- SH3BGRL3 (SH3 domain binding glutamate rich protein like 3)
- CAV1 (caveolin 1)
- HM13 (histocompatibility minor 13)
- EEF2 (eukaryotic translation elongation factor 2)
- RPL8 (ribosomal protein L8)
- ESYT2 (extended synaptotagmin 2)
- HLA-B (major histocompatibility complex, class I, B)
- SLC25A37 (solute carrier family 25 member 37)
- DSTN (destrin, actin depolymerizing factor)
- RACK1 (receptor for activated C kinase 1)
- FLNA (filamin A)
- PLAT (plasminogen activator, tissue type)
- PSMA7 (proteasome 20S subunit alpha 7)
- VDAC1 (voltage dependent anion channel 1)
- COPB1 (coat protein complex I subunit beta 1)
- KRT6A (keratin 6A)
- SLC38A1 (solute carrier family 38 member 1)
